# CPC007 HT29 24H-BRD-K57480017-10.0

Organism: Homo sapiens
Source: Enrichr library LINCS L1000 Chem Pert
Set type: genes differentially expressed after treatment with a drug or compound
Resource: https://clue.io/

Up-regulated or higher (35):
ADAR, ANKRD34C, APEH, ATG3, ATP2B1, BABAM2, BAIAP2, BHLHE40, CACNB1, CASP6, CEP104, CHD8, CHRNB3, CLDN7, CMPK1, CPNE3, DDX19A, DKFZP434A062, DR1, HTR1B, HTT, ICAM3, INTS9, KTN1, LMX1B,
NCR1, NOX1, PCLAF, PGAM1, POLR2I, PPP2R5A, RAD50, RENBP, TAF4, TBC1D1

Down-regulated or lower (58):
- ABCD3 (ATP binding cassette subfamily D member 3)
- ACO2 (aconitase 2)
- ADAMTS7 (ADAM metallopeptidase with thrombospondin type 1 motif 7)
- ADGRB3 (adhesion G protein-coupled receptor B3)
- ALDH6A1 (aldehyde dehydrogenase 6 family member A1)
- APAF1 (apoptotic peptidase activating factor 1)
- APOC4 (apolipoprotein C4)
- APOD (apolipoprotein D)
- ATF7IP (activating transcription factor 7 interacting protein)
- BBS4 (Bardet-Biedl syndrome 4)
- BMP1 (bone morphogenetic protein 1)
- CD164 (CD164 molecule)
- CD86 (CD86 molecule)
- CD8A (CD8 subunit alpha)
- CD8B (CD8 subunit beta)
- CLDN3 (claudin 3)
- CMAS (cytidine monophosphate N-acetylneuraminic acid synthetase)
- COPS8 (COP9 signalosome subunit 8)
- CORIN (corin, serine peptidase)
- CTDP1 (CTD phosphatase 1)
- CYP2U1 (cytochrome P450 family 2 subfamily U member 1)
- DCAF11 (DDB1 and CUL4 associated factor 11)
- DLK2 (delta like non-canonical Notch ligand 2)
- EDDM3A (epididymal protein 3A)
- EID1 (EP300 interacting inhibitor of differentiation 1)
- ELK4 (ETS transcription factor ELK4)
- EZH1 (enhancer of zeste 1 polycomb repressive complex 2 subunit)
- FOXF1 (forkhead box F1)
- FZD1 (frizzled class receptor 1)
- FZD9 (frizzled class receptor 9)
- GAPDH (glyceraldehyde-3-phosphate dehydrogenase)
- H3C11 (H3 clustered histone 11)
- HLTF (helicase like transcription factor)
- ISL1 (ISL LIM homeobox 1)
- ITGB3 (integrin subunit beta 3)
- KLK13 (kallikrein related peptidase 13)
- LIMCH1 (LIM and calponin homology domains 1)
- LINC00574 (long independently transcribed non-coding RNA 574)
- MAP4K5 (mitogen-activated protein kinase kinase kinase kinase 5)
- NALF2 (NALCN channel auxiliary factor 2)
- NR2F6 (nuclear receptor subfamily 2 group F member 6)
- OGT (O-linked N-acetylglucosamine (GlcNAc) transferase)
- PDE4DIP (phosphodiesterase 4D interacting protein)
- PHC1 (polyhomeotic homolog 1)
- PMPCA (peptidase, mitochondrial processing subunit alpha)
- PNLIPRP2 (pancreatic lipase related protein 2 (gene/pseudogene))
- RHEB (Ras homolog, mTORC1 binding)
- SMYD3 (SET and MYND domain containing 3)
- ST3GAL6 (ST3 beta-galactoside alpha-2,3-sialyltransferase 6)
- TRAM2 (translocation associated membrane protein 2)
- TSPYL4 (TSPY like 4)
- ZNF783 (zinc finger protein 783)
- ZNF787 (zinc finger protein 787)
- ZNF79 (zinc finger protein 79)
- ZNF821 (zinc finger protein 821)
- ZNHIT2 (zinc finger HIT-type containing 2)
- ZNHIT3 (zinc finger HIT-type containing 3)
- ZNHIT6 (zinc finger HIT-type containing 6)
